# flecainide-4318

Organism: Homo sapiens
Source: Harmonizome dataset CMAP Signatures of Differentially Expressed Genes for Small Molecules
Set type: small molecule perturbation
Association: gene-small molecule associations by differential expression of gene following small molecule perturbation
Measurement: gene expression by microarray

Increased expression (99):
- NEK9 (NIMA related kinase 9)
- APOBEC3G (apolipoprotein B mRNA editing enzyme catalytic subunit 3G)
- PSORS1C1 (psoriasis susceptibility 1 candidate 1)
- U2AF2 (U2 small nuclear RNA auxiliary factor 2)
- RABEP1 (rabaptin, RAB GTPase binding effector protein 1)
- PRKACA (protein kinase cAMP-activated catalytic subunit alpha)
- MCL1 (MCL1 apoptosis regulator, BCL2 family member)
- SLC11A1 (solute carrier family 11 member 1)
- SRPRA (SRP receptor subunit alpha)
- HDAC11 (histone deacetylase 11)
- SP1 (Sp1 transcription factor)
- BABAM2 (BRISC and BRCA1 A complex member 2)
- UCP1 (uncoupling protein 1)
- WT1 (WT1 transcription factor)
- SPPL2B (signal peptide peptidase like 2B)
- ADAM8 (ADAM metallopeptidase domain 8)
- PLCL2 (phospholipase C like 2)
- LMAN1 (lectin, mannose binding 1)
- DTNA (dystrobrevin alpha)
- PRKCA (protein kinase C alpha)
- HPN (hepsin)
- MTCP1 (mature T cell proliferation 1)
- MARK2 (microtubule affinity regulating kinase 2)
- FSCN3 (fascin actin-bundling protein 3)
- RND1 (Rho family GTPase 1)
- STC1 (stanniocalcin 1)
- GTPBP1 (GTP binding protein 1)
- ADD2 (adducin 2)
- HRG (histidine rich glycoprotein)
- MAP3K1 (mitogen-activated protein kinase kinase kinase 1)
- PACC1 (proton activated chloride channel 1)
- CBL (Cbl proto-oncogene)
- MTMR1 (myotubularin related protein 1)
- COL6A1 (collagen type VI alpha 1 chain)
- HSF1 (heat shock transcription factor 1)
- GLYR1 (glyoxylate reductase 1 homolog)
- IL32 (interleukin 32)
- DGKA (diacylglycerol kinase alpha)
- PEX16 (peroxisomal biogenesis factor 16)
- KMT2A (lysine methyltransferase 2A)
- ADCY1 (adenylate cyclase 1)
- LGR5 (leucine rich repeat containing G protein-coupled receptor 5)
- RNF43 (ring finger protein 43)
- KITLG (KIT ligand)
- CYTH4 (cytohesin 4)
- SRC (SRC proto-oncogene, non-receptor tyrosine kinase)
- FGFR4 (fibroblast growth factor receptor 4)
- GSK3A (glycogen synthase kinase 3 alpha)
- PFKFB4 (6-phosphofructo-2-kinase/fructose-2,6-biphosphatase 4)
- SORT1 (sortilin 1)
- SLC12A5 (solute carrier family 12 member 5)
- FBXO22 (F-box protein 22)
- TONSL (tonsoku like, DNA repair protein)
- TMOD1 (tropomodulin 1)
- TMPRSS2 (transmembrane serine protease 2)
- EGFR (epidermal growth factor receptor)
- DLX2 (distal-less homeobox 2)
- PASK (PAS domain containing serine/threonine kinase)
- RARG (retinoic acid receptor gamma)
- PATZ1 (POZ/BTB and AT hook containing zinc finger 1)
- ARHGDIA (Rho GDP dissociation inhibitor alpha)
- ZNF44 (zinc finger protein 44)
- SYNJ1 (synaptojanin 1)
- ENTPD1 (ectonucleoside triphosphate diphosphohydrolase 1)
- GPR137 (G protein-coupled receptor 137)
- ERN2 (endoplasmic reticulum to nucleus signaling 2)
- RNF122 (ring finger protein 122)
- GSPT1 (G1 to S phase transition 1)
- NR2F6 (nuclear receptor subfamily 2 group F member 6)
- KIR2DL3 (killer cell immunoglobulin like receptor, two Ig domains and long cytoplasmic tail 3)
- SYT2 (synaptotagmin 2)
- MAPRE3 (microtubule associated protein RP/EB family member 3)
- GNG7 (G protein subunit gamma 7)
- SCD (stearoyl-CoA desaturase)
- CPSF1 (cleavage and polyadenylation specific factor 1)
- CASP8 (caspase 8)
- PBXIP1 (PBX homeobox interacting protein 1)
- DKFZP434C153
- RUNX1 (RUNX family transcription factor 1)
- CPEB3 (cytoplasmic polyadenylation element binding protein 3)
- TGFBR2 (transforming growth factor beta receptor 2)
- SAPCD1 (suppressor APC domain containing 1)
- PPIL2 (peptidylprolyl isomerase like 2)
- TACR1 (tachykinin receptor 1)
- TUBGCP2 (tubulin gamma complex component 2)
- AKT2 (AKT serine/threonine kinase 2)
- DNAJB12 (DnaJ heat shock protein family (Hsp40) member B12)
- ADAM15 (ADAM metallopeptidase domain 15)
- MFN2 (mitofusin 2)
- JAK3 (Janus kinase 3)
- NR4A2 (nuclear receptor subfamily 4 group A member 2)
- BLTP1 (bridge-like lipid transfer protein family member 1)
- HDAC6 (histone deacetylase 6)
- MCM3AP (minichromosome maintenance complex component 3 associated protein)
- BCL2L1 (BCL2 like 1)
- SLC6A9 (solute carrier family 6 member 9)
- HFE (homeostatic iron regulator)
- RAB35 (RAB35, member RAS oncogene family)
- TMEM259 (transmembrane protein 259)

Decreased expression (97):
- ACTC1 (actin alpha cardiac muscle 1)
- ADAM23 (ADAM metallopeptidase domain 23)
- ADAP2 (ArfGAP with dual PH domains 2)
- AKAP5 (A-kinase anchoring protein 5)
- ALPK1 (alpha kinase 1)
- ANKRD1 (ankyrin repeat domain 1)
- APBB1 (amyloid beta precursor protein binding family B member 1)
- ARMCX4 (armadillo repeat containing X-linked 4)
- ASPSCR1 (ASPSCR1 tether for SLC2A4, UBX domain containing)
- ATP8B1 (ATPase phospholipid transporting 8B1)
- BEST2 (bestrophin 2)
- C1orf54 (chromosome 1 open reading frame 54)
- C1QTNF3 (C1q and TNF related 3)
- CAPN15 (calpain 15)
- CCDC177 (coiled-coil domain containing 177)
- CD53 (CD53 molecule)
- CENPO (centromere protein O)
- CHRNA10 (cholinergic receptor nicotinic alpha 10 subunit)
- CHRNA6 (cholinergic receptor nicotinic alpha 6 subunit)
- CLBA1 (clathrin binding box of aftiphilin containing 1)
- CLCN5 (Cl-/H+ antiporter 5)
- CLSPN (claspin)
- CRY2 (cryptochrome circadian regulator 2)
- CUZD1 (CUB and zona pellucida like domains 1)
- DBF4B (DBF4B-CDC7 kinase regulatory subunit)
- DNM3 (dynamin 3)
- EFNB1 (ephrin B1)
- ELP6 (elongator acetyltransferase complex subunit 6)
- ERCC5 (ERCC excision repair 5, endonuclease)
- FAABTP (fatty acid amide binding transmembrane protein)
- FAAP100 (FA core complex associated protein 100)
- FGF23 (fibroblast growth factor 23)
- FLT4 (fms related receptor tyrosine kinase 4)
- GINS4 (GINS complex subunit 4)
- GLB1L (galactosidase beta 1 like)
- GLRA1 (glycine receptor alpha 1)
- GPR85 (G protein-coupled receptor 85)
- GUSBP3 (GUSB pseudogene 3)
- H1-3 (H1.3 linker histone, cluster member)
- H1-4 (H1.4 linker histone, cluster member)
- H2BC14 (H2B clustered histone 14)
- HERC6 (HECT and RLD domain containing E3 ubiquitin protein ligase family member 6)
- HOOK1 (hook microtubule tethering protein 1)
- HOXC11 (homeobox C11)
- HSD17B1 (hydroxysteroid 17-beta dehydrogenase 1)
- IRAK4 (interleukin 1 receptor associated kinase 4)
- KCNJ12 (potassium inwardly rectifying channel subfamily J member 12)
- KDM7A (lysine demethylase 7A)
- KLHL25 (kelch like family member 25)
- KRT32 (keratin 32)
- LDAF1 (lipid droplet assembly factor 1)
- LHPP (phospholysine phosphohistidine inorganic pyrophosphate phosphatase)
- LIMD2 (LIM domain containing 2)
- LRRC37A3 (leucine rich repeat containing 37 member A3)
- LYRM9 (LYR motif containing 9)
- MFSD11 (major facilitator superfamily domain containing 11)
- MICOS10P1 (MICOS10 pseudogene 1)
- MLC1 (modulator of VRAC current 1)
- N4BP2L2-IT2 (N4BPL2 intronic transcript 2)
- NTSR1 (neurotensin receptor 1)
- ORAI3 (ORAI calcium release-activated calcium modulator 3)
- PCDHA5 (protocadherin alpha 5)
- PENK (proenkephalin)
- PLA2G1B (phospholipase A2 group IB)
- POLL (DNA polymerase lambda)
- POM121L2 (POM121 transmembrane nucleoporin like 2)
- PRRG4 (proline rich and Gla domain 4)
- RNF125 (ring finger protein 125)
- RNF126P1 (ring finger protein 126 pseudogene 1)
- RNF39 (ring finger protein 39)
- SCARA3 (scavenger receptor class A member 3)
- SLC10A2 (solute carrier family 10 member 2)
- SLC12A9 (solute carrier family 12 member 9)
- SLC44A1 (solute carrier family 44 member 1)
- STAG3L1 (STAG3 cohesin complex component like 1 (pseudogene))
- SUZ12P1 (SUZ12 pseudogene 1)
- SYNGR4 (synaptogyrin 4)
- TASL (TLR adaptor interacting with endolysosomal SLC15A4)
- TEDC2 (tubulin epsilon and delta complex 2)
- TEP1 (telomerase associated protein 1)
- THNSL1 (threonine synthase like 1)
- TIMM50 (translocase of inner mitochondrial membrane 50)
- TMEM8B (transmembrane protein 8B)
- TNFSF15 (TNF superfamily member 15)
- TRIM16 (tripartite motif containing 16)
- TSNAXIP1 (translin associated factor X interacting protein 1)
- TSPAN32 (tetraspanin 32)
- TUBA4B (tubulin alpha 4b)
- UNKL (unk like zinc finger)
- VEZT (vezatin, adherens junctions transmembrane protein)
- XRCC2 (X-ray repair cross complementing 2)
- ZNF160 (zinc finger protein 160)
- ZNF219 (zinc finger protein 219)
- ZNF264 (zinc finger protein 264)
- ZNF280B (zinc finger protein 280B)
- ZNF652 (zinc finger protein 652)
- ZNF749 (zinc finger protein 749)
